Idarubicin (hydrochloride)_SW 900
Homo sapiens, Harmonizome dataset Tahoe Therapeutics Tahoe 100M Perturbation Atlas

Idarubicin (hydrochloride) perturbation in SW 900 cell line (Tahoe Therapeutics)

Set type: drug perturbation
Association: gene-drug perturbation associations by differential expression of gene following drug perturbation
Measurement: gene expression by RNA-seq

Increased expression (100):
- TXNIP (thioredoxin interacting protein)
- TMEM156 (transmembrane protein 156)
- TXNRD1 (thioredoxin reductase 1)
- AKAP12 (A-kinase anchoring protein 12)
- NTN4 (netrin 4)
- ERRFI1 (ERBB receptor feedback inhibitor 1)
- PRRC2C (proline rich coiled-coil 2C)
- CAPN2 (calpain 2)
- EGFR (epidermal growth factor receptor)
- PPP1R15A (protein phosphatase 1 regulatory subunit 15A)
- STC2 (stanniocalcin 2)
- CD55 (CD55 molecule (Cromer blood group))
- IL6ST (interleukin 6 cytokine family signal transducer)
- H1-0 (H1.0 linker histone)
- BNIP3 (BCL2 interacting protein 3)
- NR3C1 (nuclear receptor subfamily 3 group C member 1)
- FBXO32 (F-box protein 32)
- ZC3H12C (zinc finger CCCH-type containing 12C)
- FTH1 (ferritin heavy chain 1)
- RPL9 (ribosomal protein L9)
- EIF3A (eukaryotic translation initiation factor 3 subunit A)
- ABL2 (ABL proto-oncogene 2, non-receptor tyrosine kinase)
- PALM2AKAP2 (PALM2 and AKAP2 fusion)
- TPI1 (triosephosphate isomerase 1)
- SMAD3 (SMAD family member 3)
- ETS1 (ETS proto-oncogene 1, transcription factor)
- LTBP1 (latent transforming growth factor beta binding protein 1)
- SGMS2 (sphingomyelin synthase 2)
- FNBP1 (formin binding protein 1)
- BOD1L1 (biorientation of chromosomes in cell division 1 like 1)
- CAMK1D (calcium/calmodulin dependent protein kinase ID)
- PGAM4 (phosphoglycerate mutase family member 4)
- SVIL (supervillin)
- SIPA1L1 (signal induced proliferation associated 1 like 1)
- AXL (AXL receptor tyrosine kinase)
- DOCK5 (dedicator of cytokinesis 5)
- EEF2 (eukaryotic translation elongation factor 2)
- SLK (STE20 like kinase)
- DCBLD2 (discoidin, CUB and LCCL domain containing 2)
- PCLO (piccolo presynaptic cytomatrix protein)
- STC1 (stanniocalcin 1)
- GALNT2 (polypeptide N-acetylgalactosaminyltransferase 2)
- EIF1 (eukaryotic translation initiation factor 1)
- HSPA8 (heat shock protein family A (Hsp70) member 8)
- GPCPD1 (glycerophosphocholine phosphodiesterase 1)
- MX2 (MX dynamin like GTPase 2)
- AREG (amphiregulin)
- FAM107B (family with sequence similarity 107 member B)
- TM4SF1 (transmembrane 4 L six family member 1)
- MYO6 (myosin VI)
- RTN4 (reticulon 4)
- IL6R (interleukin 6 receptor)
- FAF2 (Fas associated factor family member 2)
- CALM2 (calmodulin 2)
- YBX3 (Y-box binding protein 3)
- PPIG (peptidylprolyl isomerase G)
- EIF5B (eukaryotic translation initiation factor 5B)
- JMJD1C (jumonji domain containing 1C)
- KLF6 (KLF transcription factor 6)
- GPHN (gephyrin)
- EZR (ezrin)
- YWHAG (tyrosine 3-monooxygenase/tryptophan 5-monooxygenase activation protein gamma)
- REST (RE1 silencing transcription factor)
- PEA15 (proliferation and apoptosis adaptor protein 15)
- HIF1A (hypoxia inducible factor 1 subunit alpha)
- NRP1 (neuropilin 1)
- SLC16A6 (solute carrier family 16 member 6)
- SET (SET nuclear proto-oncogene)
- ALCAM (activated leukocyte cell adhesion molecule)
- SCAF11 (SR-related CTD associated factor 11)
- CCND1 (cyclin D1)
- SFXN1 (sideroflexin 1)
- PITPNC1 (phosphatidylinositol transfer protein cytoplasmic 1)
- RPS2 (ribosomal protein S2)
- SRRM2 (serine/arginine repetitive matrix 2)
- CLIP1 (CAP-Gly domain containing linker protein 1)
- BICD1 (BICD cargo adaptor 1)
- CREB5 (cAMP responsive element binding protein 5)
- SIRT1 (sirtuin 1)
- SLC38A2 (solute carrier family 38 member 2)
- PTGR1 (prostaglandin reductase 1)
- INHBA (inhibin subunit beta A)
- PARP4 (poly(ADP-ribose) polymerase family member 4)
- PDS5A (PDS5 cohesin associated factor A)
- ATP1B1 (ATPase Na+/K+ transporting subunit beta 1)
- CALB2 (calbindin 2)
- SF3A1 (splicing factor 3a subunit 1)
- DUSP5 (dual specificity phosphatase 5)
- PRAG1 (PEAK1 related, kinase-activating pseudokinase 1)
- MKI67 (marker of proliferation Ki-67)
- SFSWAP (splicing factor SWAP)
- MEIS2 (Meis homeobox 2)
- RACK1 (receptor for activated C kinase 1)
- FRMD5 (FERM domain containing 5)
- NUCKS1 (nuclear casein kinase and cyclin dependent kinase substrate 1)
- HS6ST3 (heparan sulfate 6-O-sulfotransferase 3)
- PDK4 (pyruvate dehydrogenase kinase 4)
- FHL2 (four and a half LIM domains 2)
- MYADM (myeloid associated differentiation marker)
- DOCK10 (dedicator of cytokinesis 10)

Decreased expression (100):
FN1, NRG1, PTGS2, HSP90B1, CANX, P4HB, GBE1, HSPA5, HMGA2, PTMA, ITGA1, GLIS3, TMSB10, VCL, POLR2A, GAPDH, AEBP2, ERO1A, CXCL8, INTS6, RBPJ, TRIO, HNRNPA2B1, GFPT1, APLP2,
CYP1B1, GPC6, SOD2, SCD, ASPH, SPDYA, NDRG1, HLA-B, FNDC3B, MRPS6, GRB10, TMSB4X, PRELID2, IFI27, PKM, SYT1, MBD5, GNAS, HILPDA, ZSWIM6, PLIN2, RAI14, COPA, VIM, TAS2R14,
PGK1, BIRC6, LRRC23, RABGEF1, IGFBP3, PDIA3, KCNMA1, EFNA5, CALU, S100A6, ENO2, ERO1B, FTL, SLC5A3, TBC1D22A, TENT5A, MYH9, TBL1XR1, ARID4B, LCORL, FAM20C, HDLBP, CALR, RAB1A, IRAK3,
SPAG9, KMT2C, AHR, PDIA6, TGFB1, SEC31A, CPEB4, CADM1, TPT1, ZBTB20, SFTPA2, KDM5B, NAV1, RPL35A, PLCB1, P4HA2, ZCCHC7, AHRR, GLUL, LPP, MAML2, B2M, BSG, ACTN4, FBXO11
